Organism: Mus musculus
Source: Enrichr library RummaGEO DrugPerturbations 2025
Set type: genes differentially expressed after treatment with a drug or compound
Resource: https://rummageo.com/

Up-regulated or higher (314):
Abcg1, Abcg5, Abhd12, Adam11, Adam8, Adgrg3, Adora2a, Adrb2, Aga, Ankmy2, Ankrd50, Anks6, Anxa3, Anxa6, Apaf1, Apba1, Apbb2, Apold1, App, Arhgap18, Arhgap25, Arhgap31, Arhgap9, Arhgef7, Arl4c,
Asah2, Asb4, Atp13a2, Atp6v0d2, Axl, Bbx, Bckdk, Btbd3, Ca13, Cc2d2a, Cchcr1, Ccr2, Cd300a, Cd93, Cdh4, Cep112, Cerk, Ckb, Clasp2, Clba1, Clec7a, Cln6, Cmklr1, Cmtm3, Cntln,
Col14a1, Col16a1, Col1a1, Col1a2, Col3a1, Col4a1, Col4a2, Col5a1, Colgalt1, Cotl1, Cplx2, Creb3l1, Crtap, Csf2rb, Csnk1e, Csrp1, Ctnna1, Ctps2, Ctsd, Cttnbp2nl, Dab2ip, Dbn1, Dctn1, Dennd2d, Dennd5a,
Draxin, Drosha, Dspp, Dtx3, Dync2li1, Efcab9, Efna4, Efnb1, Ehd4, Eid1, Eml2, Eng, Entpd1, Ephb6, Epn2, Epor, Esyt1, Ets1, Exoc3l4, Fat4, Fbln5, Fbn1, Fermt3, Fkbp9, Flot2,
Fmnl3, Frmd4a, Fstl1, Gal3st1, Gja1, Glg1, Gng10, Gpat3, Gpc6, Gpr137b, Gramd1b, Hdac7, Heg1, Heph, Hexa, Hexb, Hip1, Hk1, Hk2, HLA-DMA, Hpgds, Htr2a, Icam1, Idh2, Ifngr2,
Igfbp3, Igfbp7, Il10rb, Il1a, Intu, Iqgap1, Itga1, Itga8, Itgax, Itgb5, Itpripl2, Jrk, Kcnk13, Kctd10, Klf7, Klhl26, Krcc1, Lamb1, Lbh, Lix1l, Lpar1, Lpcat1, Lpl, Lrrcc1, Lyve1,
Maged2, Mageh1, Magohb, Man1c1, Man2b1, Map4, Map4k4, Mapk3, Marcks, Mbnl3, Mcub, Mefv, Mical1, Mmp12, Msto1, Psap, Mvp, Mycbp2, Mylk, Nagk, Naglu, Neurl3, Niban1, Niban2, Nphp1,
Nrde2, Nrp2, Nsf, Ntpcr, Nudt17, Ocrl, Ophn1, Osbpl3, Oxct2a, P2ry6, Pakap, Parp8, Parvb, Parvg, Pcdh17, Pcsk5, Pdgfb, Pfkl, Phactr2, Pkn1, Plagl1, Plat, Plcb2, Pld3, Plekhm3,
Plekho1, Plvap, Plxnd1, Ppic, Ppt1, Prag1, Prelp, Prkcd, Prss23, Ptpn9, Ptpra, Ptprb, Pxdn, Rab11fip5, Rab3d, Ralgds, Rasa3, Rcn1, Rgl1, Rgs19, Rhob, Rnf122, Robo4, Rreb1, Rspo3,
Samd5, Scaper, Sema4d, Septin8, Sgsh, Sh3pxd2b, Sh3rf1, Shank2, Sirpa, Slc12a6, Slc16a5, Slc37a2, Slc43a2, Slc44a2, Slc4a11, Smpd3, Snx12, Sod3, Sox4, Sparc, Specc1, Spi1, Spsb4, Sptan1, Sptbn1,
Src, Add1, Srpk2, Ssh1, St6galnac4, Stab1, Stac, Steap3, Stk10, Stk39, Sulf2, Susd2, Syne1, Synpo, Sytl2, Tab1, Tas1r1, Tbc1d24, Tbc1d5, Tcaf1, Tcf7l2, Tcn2, Tgfb1, Tgfbi, Tifab,
Tln1, Tm4sf1, Tm6sf1, Tmc6, Tmcc3, Tmem106a, Tmem164, Tmem176a, Tmem176b, Tmem185b, Tmem86a, Tmem98, Tnc, Tnfaip3, Tnfrsf11a, Tpr, Trem2, Tslp, Tspyl1, Ttc28, Ttyh3, Tyw2, Uaca, Ucp2, Unc93b1,
Utrn, Vash1, Vrk2, Vsir, Vstm4, Vwf, Wdfy4, Wls, Wtip, Xylt1, Zeb2, Zfp608, Zfp775, Znfx1

Down-regulated or lower (287):
Ppme1, Ndufaf6, Rbm33, Ftsj3, Hacd3, Dnajb1, Fbxo30, Pitx3, Jmjd6, Pet117, Scap, Uqcrb, Sub1, Tfap2c, Ccdc47, Ldah, Cct5, Atp5pf, Sfmbt1, Ric8b, Pi4k2b, Cdk8, Pemt, Capn10, Ppia,
Mix23, Stoml2, Ddx3x, Cdk2, Chuk, Abhd18, Atg16l2, Pfdn6, C1galt1, Klkb1, Tedc2, Psmb1, Tmem41b, Erg28, Gnaz, Cyp2r1, Fibin, Baat, Commd1, Ss18l2, Kcnk10, Capn15, Ciao2a, Mavs, Polr3g,
Sucla2, Hint1, Bud31, Alg11, Mrps17, Tada1, Mrpl21, Wdr82, Ppfia3, Mbd1, Hook3, Srgap3, Fermt2, Abcb11, Mrpl39, Tial1, Chordc1, Gcat, Nit2, Timm44, Yes1, Homer1, Scrn3, Zbtb40, Zfp326,
Mrpl30, Otud6b, Ikbkg, Prdx5, Mrpl38, Uxt, Kat8, Cyp51, Hagh, Anks3, Rab3gap1, Rdh11, Mtch2, Atp5mk, Fastkd5, Nudcd1, Rpl7l1, Emc7, Zbtb41, Txlng, Fam114a2, Rbp4, Adtrp, Cct8, Casd1,
Slc10a2, Nsun2, Ppid, Pdp2, Kynu, Vps37a, Eif2b4, Polb, Cep97, Eea1, Hnrnph3, Sugt1, Cdc37l1, Itga10, Mrpl1, Tmem183a, Ccar1, Gramd2b, Celf1, Tm7sf2, EIF2S3, Hook1, Psmc3, Alg10, Fxn,
Ints13, Igip, Wapl, Ramac, Bzw1, Ccnl2, Emc4, Ube2w, Ebp, Trim39, Fam220a, Tmem254, Tcea1, Atp11c, Chac2, Dusp11, Usp47, Foxq1, Cenatac, Atosa, Clk3, Sanbr, Ube3a, Fam162a, Mtif2,
Tcp1, Ccnc, Srsf1, Tmem25, Nkx6-1, Psma4, Nop10, Ssu72, Gmps, Nherf1, Ormdl1, Cct6a, Rnaseh2c, Dvl1, C1ql4, Asdurf, Gtf3c4, Tomm70a, Hsd17b7, Cabyr, Arl6ip1, Timm9, Capn8, Them4, Nudt7,
Dbi, Ipo7, Bloc1s4, Etnk1, Pigx, Rcl1, Rnft1, Aadac, Clpp, Pcmtd1, Ndufs8, Serp1, Higd1a, Bdp1, Eva1a, Mob4, Nipa2, Larp4, Golph3, Ift20, Idi1, Lyrm4, Pdf, Cflar, Dcaf10,
Rpp40, Fpgt, Xpnpep3, H3-3A, Slc25a34, Hao1, Cyp4v3, Thtpa, Cpa6, Nedd1, Gucd1, St8sia3, C8g, Slc17a8, Dkk4, Trappc13, Ppp2r5e, Kpna2, Pja1, Susd4, Usp45, Acbd5, Gnai3, Selenok, Ccnf,
Tesk2, Xiap, Hnrnpk, Rpe, Msmo1, Prelid3b, Slc72a1, Hes6, Dnaja4, Aars1, Tlcd2, Ttc33, Ngdn, Timm8b, Elovl3, Ttll4, Jtb, Mis12, Rbbp4, Csrnp1, Nadk2, Mtfr1, Fndc4, Ube2d3, Dnajc7,
Alas2, Arl1, Yod1, Hexim1, Ap3m1, Luc7l, Arl5b, Mrps31, Atad1, Grpel1, Dnajc22, Ndufa6, Crem, Vti1b, Ube2b, Cldnd1, Adh4, Zfand4, Impa1, Ftsj1, Hnrnph2, Cep43, Ankrd29, Cwf19l1, Kyat3,
Mtmr4, Celsr1, Zbtb11, Zc3h11a, Arrdc2, Il1rap, Rbm10, Taf4b, Chad, Dmgdh, Slc25a45, Stam

Gene list: GSE199899 3 V 2 DIETHYLNITROSAMINE MOUSE
Study: GSE199899
